Gene list: LJP006 BT20 24H-PD-0325901-10
Species: Homo sapiens
Database: Enrichr library LINCS L1000 Chem Pert
Set type: genes differentially expressed after treatment with a drug or compound
Resource: https://clue.io/

Up-regulated or higher (78):
- CFB (complement factor B)
- APOD (apolipoprotein D)
- DDX3Y (DEAD-box helicase 3 Y-linked)
- MT1X (metallothionein 1X)
- ALDH3A1 (aldehyde dehydrogenase 3 family member A1)
- F13A1 (coagulation factor XIII A chain)
- ODAM (odontogenic, ameloblast associated)
- NCF4 (neutrophil cytosolic factor 4)
- BLNK (B cell linker)
- GAS1 (growth arrest specific 1)
- PBX1 (PBX homeobox 1)
- NUPR1 (nuclear protein 1, transcriptional regulator)
- MKNK1 (MAPK interacting serine/threonine kinase 1)
- TSC22D3 (TSC22 domain family member 3)
- PYCARD (PYD and CARD domain containing)
- FOLR1 (folate receptor alpha)
- VTCN1 (V-set domain containing T cell activation inhibitor 1)
- DEPP1 (DEPP autophagy regulator 1)
- CEBPA (CCAAT enhancer binding protein alpha)
- AKR1B10 (aldo-keto reductase family 1 member B10)
- SULT1A1 (sulfotransferase family 1A member 1)
- RPS4Y1 (ribosomal protein S4 Y-linked 1)
- GSN (gelsolin)
- SELENBP1 (selenium binding protein 1)
- RASGRP1 (RAS guanyl releasing protein 1)
- S100A7 (S100 calcium binding protein A7)
- ELF3 (E74 like ETS transcription factor 3)
- STAB1 (stabilin 1)
- ABHD4 (abhydrolase domain containing 4, N-acyl phospholipase B)
- C1QB (complement C1q B chain)
- MVP (major vault protein)
- PRKCD (protein kinase C delta)
- SLPI (secretory leukocyte peptidase inhibitor)
- S100A8 (S100 calcium binding protein A8)
- DDIT4 (DNA damage inducible transcript 4)
- NRCAM (neuronal cell adhesion molecule)
- MUC16 (mucin 16, cell surface associated)
- CLU (clusterin)
- BCL6 (BCL6 transcription repressor)
- MERTK (MER proto-oncogene, tyrosine kinase)
- MUC1 (mucin 1, cell surface associated)
- TCF4 (transcription factor 4)
- MUC4 (mucin 4, cell surface associated)
- S100A9 (S100 calcium binding protein A9)
- LCN2 (lipocalin 2)
- KRT15 (keratin 15)
- HLA-F (major histocompatibility complex, class I, F)
- ACKR3 (atypical chemokine receptor 3)
- SULT1A2 (sulfotransferase family 1A member 2)
- RAB31 (RAB31, member RAS oncogene family)
- IGL (immunoglobulin lambda locus)
- TNFSF10 (TNF superfamily member 10)
- CIAO3 (cytosolic iron-sulfur assembly component 3)
- ALDH3A2 (aldehyde dehydrogenase 3 family member A2)
- CD14 (CD14 molecule)
- BTG1 (BTG anti-proliferation factor 1)
- GLUL (glutamate-ammonia ligase)
- NDRG2 (NDRG family member 2)
- PRKAR2B (protein kinase cAMP-dependent type II regulatory subunit beta)
- HILPDA (hypoxia inducible lipid droplet associated)
- H1-2 (H1.2 linker histone, cluster member)
- PRSS8 (serine protease 8)
- YPEL5 (yippee like 5)
- SELENOP (selenoprotein P)
- CSTA (cystatin A)
- PLAAT4 (phospholipase A and acyltransferase 4)
- CD163 (CD163 molecule)
- GNAS (GNAS complex locus)
- EPHX1 (epoxide hydrolase 1)
- C1QA (complement C1q A chain)
- PPBP (pro-platelet basic protein)
- AQP3 (aquaporin 3 (Gill blood group))
- TMEM45A (transmembrane protein 45A)
- PLEKHB1 (pleckstrin homology domain containing B1)
- HLA-B (major histocompatibility complex, class I, B)
- TWF2 (twinfilin actin binding protein 2)
- TRIM16 (tripartite motif containing 16)
- HMOX1 (heme oxygenase 1)

Down-regulated or lower (63):
AGR2 ALDH1A3 ANO1 ANXA1 ANXA3 AREG AXL CCN1 CCN2 CCND1 CD44 CDK4 CEP170 CHIT1 CSGALNACT1 CTNNAL1 CYP27B1 DKK1 DKK3 DLC1 DPYSL2 DTL DUSP4 EGR1 F2RL1
FBP1 FN1 FOSL1 HBEGF IARS2 IER3 IFRD2 ITGA6 ITGB5 LDHB MAFF MAP7 MET MMP12 MYBL1 NAV3 NFIB NR2F2 PFKP PHLDA1 PHLDA2 PLEK2 PRNP RFC5 SERPINE2
SFRP1 SLC35F2 SLC43A3 SMURF2 SPRED2 SPRY2 TFF1 TFPI2 TMEM97 TSPAN8 UPP1 WWTR1 XIST
